YY1_Deficiency_GDS4856_318_mouse_Soleus skeletal muscle
Mus musculus (genes given as human orthologs), Harmonizome dataset GEO Signatures of Differentially Expressed Genes for Gene Perturbations

Study: GDS4856
Link: http://www.ncbi.nlm.nih.gov/geo/query/acc.cgi?acc=GDS4856
Set type: gene perturbation
Association: gene-gene associations by differential expression of gene A following perturbation of gene B
Measurement: gene expression by microarray

Increased expression (228):
MPZL2, ACHE, STUB1, POU1F1, PFDN5, ASXL1, CPNE2, ARHGAP20, HAS1, HLA-DQA1, CHST4, MYH4, CTSS, CCL25, PIGN, SLC4A3, MYH8, POLR3H, RIBC2, CCDC136, CISH, CYP7B1, LRR1, CHRNB1, LGALS3,
CXCL16, POSTN, CCDC6, UPK2, PPA2, P2RY6, CLEC7A, SNX14, DEGS1, STBD1, CAPN12, UCHL1, CTSZ, SFTPC, CENPA, SLC22A4, MITF, ADGRE1, OTULINL, MYOG, SLC39A7, PYY, GPX1, UBD, C1QA,
RAD51, PLRG1, MAP3K20, MRC1, ZPR1, COL9A1, PCP2, NKTR, INTS9, RNPEPL1, SNTG2, SLC66A3, TUBB6, GTF2A1L, CASP8AP2, MIER2, FCGR2A, B3GALT5, DRD3, SLC13A2, TYR, CKS1B, SNRPB2, TARDBP, CPXM1,
TBC1D20, ST7L, LYZ, YWHAG, COMP, COX7A2, ATP1B4, CD74, EID1, LY86, ATP1A3, VASH2, TNFRSF12A, ALPK3, MFN2, TMEM116, GALNT7, SLC26A2, EHD4, ME2, CCL2, SELENOM, LAT2, PYCR1, ICAM4,
SFRP4, NAPB, KCNE5, CCKBR, GPNMB, TMEM135, NIF3L1, PDRG1, CLDN14, HLA-DMA, PTPRC, SLC5A9, TBPL1, NDRG4, RPL7L1, CST6, CD68, OVGP1, NTRK2, LAPTM5, SCMH1, COX19, CLEC10A, RYR3, HGFAC,
CABP7, SDF2, MS4A7, CYP4F12, CLIC4, RIN1, NRCAM, GLRB, H19, RPL4, IGF2, CIBAR1, NKX2-1, POMC, HLA-DQB1, ASPN, JUNB, PEG3, IFRD1, SERPINB7, HIVEP3, HAUS2, GABRB3, PPT2, SLC11A1,
S100A4, SLC12A8, ROBO3, MTHFD2, TLCD4, CCNE2, TYROBP, TMCC3, PANX1, CD48, MYBPH, SLC6A14, CDKN1A, SOCS3, MYC, GBA2, SOX2, SERPINB5, CCDC88A, GATA5, SLC5A11, LPAR4, IFNG, STRC, PILRB,
C1QTNF3, MPEG1, ACTR10, SPHK1, S100G, TIMP1, NPR3, MYEF2, COL4A5, MTREX, DNAH1, TRIB3, SUMF1, SNAP23, SLC16A4, SMC2, CHMP4B, COPRS, TNFRSF9, LIG1, FCHO1, GRAP2, ANKRD1, ST3GAL4, RNF25,
NPNT, PVALB, CYB561D2, UBE2V1, ADIPOR2, EEFSEC, SLC44A2, CDR2, MYH3, CNTNAP4, TUBB2B, SCN2A, KIF3C, NLGN1, STC2, HLA-DRB5, PLAC8, SCAP, HGF, CD53, PROM2, NKD2, SMPD3, XPO4, APOBEC1,
FXR1, COMMD9, RIMS2

Decreased expression (252):
NHERF4, HAL, CLCA1, TINAGL1, ICAM2, UGGT1, DUSP1, STEAP4, CAMK1G, EEPD1, BABAM1, ISOC1, KANK3, ATP1A2, SEMA3A, DKK2, DACH2, MAP3K2, PFKFB1, CAV1, VTN, PECR, APTX, MPI, CXCL12,
CIITA, GRTP1, SMIM12, CETN1, TIMP4, HIGD1B, PADI2, PTPRB, TSSK6, ABR, PPP1R14A, HADHA, OBI1, ALPL, ABCC5, ITGB3, SERPINB2, TAGLN, H2BC18, FABP5, CHRNA2, SPNS2, HPD, DLC1, PON3,
ITGAV, TCF20, SMARCAD1, CEBPZ, ABCB6, SOX18, PLIN5, PARN, NCOA3, MRPL30, SLC40A1, BBOX1, RASAL3, RANGRF, EGFL7, UNG, ARAP2, MICAL1, CCDC86, MED1, THY1, DCTN2, GSTM1, PEX14, VDAC2,
GHRHR, LSM2, PPP1R1A, MYL9, NPPC, GRB14, SYT5, CAPRIN1, TPK1, MYO5B, DIPK1B, CHRNA1, DUSP9, IL13RA2, DTL, TMPPE, SORBS1, SEL1L, CDH22, GDA, ADHFE1, AUP1, RBP7, PRSS12, RPS2,
UNC13B, AS3MT, PRAF2, SLC1A4, ELK1, ROBO4, MYO1F, DAPP1, NHSL1, PSMB10, SLC60A1, PAGR1, ENPP2, CHMP4C, SET, SLC15A5, CHAC1, POLE4, ZNF354C, WWC1, ASB4, PPM1G, GALNT10, LPCAT3, CTRL,
LTB4R2, PRRX1, MYL10, SPOCK1, CA4, PRKCG, MAGIX, ELOC, FBP2, TPP2, MTA2, NTS, GRID2IP, WNK2, LRG1, TM4SF1, TBX19, DHRS4, EFNA1, TRPC3, CCRL2, ALAD, MLLT11, RASSF9, GEM,
GINM1, WNT8B, SNCG, NOAZFP, ADGRL4, GPBP1L1, SPTBN1, ABHD10, TMEM208, ARRDC1, SEMA3F, SIRT4, KCNJ8, CD1D, EPHX2, LEP, RNF208, SMAD6, GNMT, LIMS2, ADSS2, SOX7, IZUMO1R, RGS8, TCF15,
IL15, CTH, ACOT2, LONP1, ECH1, TUT7, PECAM1, CLYBL, PRKCH, YIPF2, EP400, ASL, GUCY1B1, HAPLN1, MBP, KRT15, DDIT4L, FXYD6, AQP4, METAP1, USP34, AMPH, ALAS2, RPL22, CA14,
USP8, RCBTB1, PIK3R4, DGAT2, TEK, BHMT2, RAMP2, EMCN, MSRB2, SEPTIN4, RHOU, TCP11, SERPINE1, PCNP, XDH, AVIL, BARX2, CLDN5, RGS4, TMEM175, AQP7, PPDPF, VASP, SHE, RGS5,
COXFA4, TIE1, PPP5C, KCNA5, GLUD1, DYNC1LI1, SEPTIN10, HOXA5, TMEM45B, ADH1C, USHBP1, SOCS4, LCMT2, PLBD1, OPLAH, SYT9, HRH3, RNF4, PTTG1, HNMT, SUCLG2, MMD, SPRY2, RUSC1, SOX17,
ASB15, ADAM23
